Organism: Homo sapiens
Source: Harmonizome dataset LINCS L1000 CMAP Signatures of Differentially Expressed Genes for Small Molecules
Set type: small molecule perturbation
Association: gene-small molecule associations by differential expression of gene following small molecule perturbation
Measurement: gene expression by L1000 assay

Increased expression (206):
1060P11.3, AAK1, ABHD4, ADM, AKAP17A, AKR1B10, AKR1C1, AKR1C2, ALAS1, AMIGO2, ANXA1, AQP3, ARHGEF2, ASNS, ATF3, AZU1, BTG1, BTG3, CAPN2, CAV2, CBR3, CCL5, CCND2, CD44, CD55,
CDKN1A, CHAC1, CHST1, COPA, CREB3L2, CTSL, CXCL8, CYLD, CYP24A1, DDIT3, DDIT4, DFFA, DHRS7, DNAJB1, DNAJB2, DNAJB9, DNAJC2, DUSP1, DUSP5, ECPAS, EIF5, ELANE, EPAS1, EREG, ERP44,
FNDC3B, FOSL1, FOSL2, FSCN1, FTH1, FXYD5, FZD10, GABARAPL1, GABPB1, GADD45A, GCLC, GCLM, GEM, GPR87, GPRC5A, GRB10, GSTP1, GULP1, HBEGF, HMOX1, HSP90B1, HSPA13, HSPA1A, HSPA5, HSPA6,
HSPH1, HTATIP2, HYOU1, IER3, IER5, IFRD1, ISG20, ITCH, JAG1, JMJD6, JUN, KCMF1, KCNN4, KCTD5, KDM6A, KLF4, KLF6, KLHDC10, KPNA4, KRT17, KRT6A, KRT6B, KRT7, KRT81, LAMB3,
LAMC2, LARP6, LCN2, LGALS8, LIF, MAFF, MAFG, MALL, MAN2B1, MAP1LC3B, MCL1, ME1, MICALL1, MIR22HG, MLLT11, MMP7, MPO, MSN, MYC, MYO10, MYO1E, NAMPT, NDRG1, NIBAN1, NTRK2,
OLFML2A, OSBPL3, P4HA2, PEG3, PHLDA1, PHLDA2, PIR, PLAU, PLAUR, PMAIP1, PMEPA1, POPDC3, PPARG, PPP1R15A, PRNP, PSAT1, PSD3, PSEN1, PSME4, PTHLH, PUM3, RBMS1, RGCC, RIOK3, RIPK2,
RIT1, RND3, RNF167, RNF19B, RNF24, RRP12, S100A2, S100P, SAT1, SCPEP1, SEL1L3, SERPINB5, SERPINH1, SHC1, SIK1, SIK3, SLC16A1, SLC3A2, SLC7A11, SLCO3A1, SLPI, SMOX, SMURF1, SOD2, SOWAHC,
SPAG9, SQSTM1, SRGN, STAR, STX1A, TBC1D8, TES, TGFA, TGFBI, TMEM87A, TRIB1, TRIM16, TRIM2, TUBA4A, TXNL4B, TXNRD1, UBR4, UBXN4, UCHL1, UFD1, UPP1, VEGFA, WARS1, WNT5A, YBX3,
YPEL5, ZC3H12A, ZFAND5, ZFP36, ZNF586, ZYX

Decreased expression (325):
DCPH1, CDKN3, CDCA8, ADCY1, ABAT, FASN, SOX4, ESPL1, GTSE1, NHERF1, STMN1, PRDX2, PXMP2, GPSM2, PLK4, ECT2, MRTFB, NUDT1, SSX2IP, CDK1, PBK, BIRC5, CLDN3, EMP2, NCAPH,
PLK1, CFI, PCNA, DCN, FZD7, NDC80, SALL2, GSE1, KIF20A, NPY1R, RPS11, HELLS, EIF5A, UGT2B15, RFC4, TUBA1A, TMEM14A, H2BC12, CDC7, TFF1, CCNE2, H1-10, B3GNT1, BEX3, NR2F1,
MXRA8, PCBP2, ACACB, PSRC1, C2CD5, ATAD2, E2F8, NPY, CRIP1, IDH2, STUB1, MKI67, H2BC9, DHFR, H2AX, MCM6, SEPHS1, IFITM3, NUSAP1, TYMS, HLF, UBE2C, NEK2, SERPINF1, DNAJC9,
DSCC1, IFIT1, SLC15A2, EVL, RPA3, ESR1, RAD54B, SPINK4, ABCD3, GHR, ST6GALNAC2, NUP210, SUMO3, MELK, CA12, CENPU, ALDH7A1, HMGB1, HADH, AURKA, CBX5, BRCA1, LUM, DAG1, AGR2,
LMO3, RBBP8, CDKN2C, PPIH, CDCA3, PEBP1, ESRP2, MYBL2, H3C10, POLR3K, DLGAP5, POLE2, BUB1, SIVA1, TMT1A, NFIB, H4C3, PCDH9, VCAN, CDT1, LSM4, CCNB2, NCAPG2, HJURP, GREB1,
TMPO, TRPS1, EBP, FAM111A, HLTF, MCM3, RRM2, RSRP1, TP53, CDC20, TMEM106C, SUV39H1, H2BC12L, EIF4B, PXDN, LMNB1, LAGE3, FOXA1, SLC25A14, CEP15, LY6E, AURKB, GAS1, DCK, FBP1,
SYT1, TUBB, ELOVL6, NR2F2, HOXC6, AKR7A2, NCAPG, DTL, KIF15, POLR2L, TMSB15A, MEGF9, GATA3, TBC1D9, CYBA, SMC4, GINS1, CMC4, KIF18B, UBE2S, SCAND1, CELSR2, PBX1, IFI6, KIF11,
METRN, PCLAF, TRMT5, H2AZ1, DUT, TOP2A, IGHM, PKMYT1, KPNA2, GSTM3, RFC3, DPM3, KRT19, H2BC8, RAD51C, MLPH, RRM1, NREP, GINS2, CHEK2, TACC3, NNT, PTTG1, XBP1, SERPINA3,
KIFC1, TFAP2A, CCDC85B, TRIP13, BPHL, ZWINT, PRC1, MYBL1, OXCT1, HMMR, TIMELESS, MYB, DEK, BARD1, MTARC1, NME4, BST2, PSPH, CDCA4, TM7SF2, RHOBTB3, LDOC1, CENPA, LIG1, MT1E,
SPDEF, DCXR, PLCB1, MCM10, H2AC25, CDC25B, TTK, OLFM1, CENPF, DDAH1, GFRA1, HMGB2, PTGDS, PRIM1, CHRDL1, KIF23, FOXM1, MANSC1, MCM2, MTHFD1, UGT2B28, TRIB2, BLOC1S1, RGS4, INSIG1,
IRX5, KIF2C, SPAG5, ASPM, AKAP7, H2BC5, MREG, CLIC3, LYSET, ALDH6A1, MCM4, ISOC1, SLC19A2, TSPAN13, TFDP1, FEN1, GAMT, SPC25, BRIP1, CEP55, RNASEH2A, PRKAR2B, CXCL12, MUC1, ICMT,
CARHSP1, BCL6, PIMREG, ATP6V0E2, RAB26, MAFB, IGFBP5, H2AZ2, DNPH1, FANCI, TPX2, IFITM2, RACGAP1, H1-2, TK1, CRIP2, ANXA9, WEE1, CCNA2, NRGN, TROAP, MYH10, SNRNP25, ERBB3, MAD2L1,
CENPN, ASF1B, ASRGL1, IFITM1, CIT, ASCL1, TSPAN4, SLC4A4, GALNT6, KIF4A, ADD3, MARCKSL1, SERPINA1, ADIRF, ARL6IP1, CKS2, VRK1, CENPM, DEPDC1, NUCKS1, TGFB3, FBXO5, TFF3, RARRES2, CDK2

Set: BRD-K88510285_B675700.cdx_MCF7_24.0_h_0.04_um
